# metoprolol DB00264 human GSE3356 sample 2786

Organism: Homo sapiens
Source: Enrichr library Drug Perturbations from GEO
Set type: genes differentially expressed after treatment with a drug or compound
Resource: http://www.ncbi.nlm.nih.gov/geo/

Up-regulated or higher (469):
MTMR6, MMP14, DDX41, ALCAM, DPYSL3, TMED10, TM9SF2, ATP13A3, NDRG1, HYOU1, NPTN, CNIH1, RBM7, SERPINE1, OAZ1, DNTTIP2, HSPA13, PHB2, TFPI2, ARF1, AP3S1, ZNF207, LIF, WDR82, UBE2D3,
LOXL1, WSB1, CLIC4, ZC3H12A, XBP1, COL6A3, POSTN, TSC22D1, ANXA1, B2M, HNRNPC, KTN1, LOC728825, ADAM9, NBPF10, CKS2, PALM2AKAP2, TPI1, TMBIM6, NEMF, MXRA8, PRDX4, CANX, GNG10, NEK7,
TMEM123, ACTN1, ATXN10, CXCL8, PLAUR, HMGB2, RTN4, IER3, ATP5F1A, BZW1, ITM2B, CXCL6, COL4A1, MICAL2, SNX3, GBE1, HSPA8, SMURF2, CAP1, HNRNPK, GJA1, IRF1, CREB3L1, GANAB, TNFAIP6,
NBPF15, GLIPR1, GNG5, VKORC1, SLC25A6, RPS27, PSMD14, AKAP12, APMAP, SEC61B, RAB6C, TPM1, DDIT4, NUCLEOLIN, CAPZB, TM9SF3, TFG, HNRNPA2B1, ERH, CMPK1, IGFBP3, TMEM165, SOD2, TMED9, VEGFA,
GDI1, HMOX1, DPM1, NAP1L1, BNIP3L, NUAK2, EEF2, KLF10, SAT1, H2AZ1, ARL5A, CSDE1, TMSB4X, RHOC, TGFB1I1, BET1, IFNGR2, COL4A5, NCKAP1, MMADHC, LDHB, TWIST1, COL3A1, IL1A, MTHFD2,
THBS1, HLA-A, SLC25A24, HNRNPH1, GREM1, JAK1, MIR21, SLC7A5, BASP1, PDCD10, YBX1, NPM1, SRSF3, SULF1, COL5A1, EEF1A1P9, EIF4H, RPL11, GNAS, NR3C1, PCLAF, ZMIZ1, TNFAIP3, MAFF, PTPRO,
SF3B1, LAMC1, FBN1, CDH11, UBE2S, RPS8, GARS1, BAG3, SRSF4, PLAT, TXNDC15, LPXN, SPARC, CXCL2, SERPINE2, EFEMP1, RPL13, PTX3, EIF1AX, CDKN1A, EXTL2, MSN, ACTR3, PDIA6, IGFBP7,
UQCR10, JUND, BEX3, SRSF11, FN1, ADM, FSTL1, RND3, HLA-C, PNRC1, SDC4, METTL9, MATR3, GALNT2, SEMA3C, CCNG2, TAGLN, RALA, SHC1, RPS26, MYH9, PABPC3, TCEA1, RPL26, ARPC2,
JTB, LRRC59, MXRA7, ANXA2P2, NFKBIA, SEPTIN2, CAVIN1, ITGAV, NDUFC2, HMGN2, BIRC2, MLLT11, CCNG1, IFITM2, JUNB, EIF4A3, UCHL1, UAP1, LOXL2, LASP1, CREB3L2, MMP2, PSAT1, CYCS, TMA7,
IL1B, SEC11A, HIF1A, TMED2, TMX1, LAMB1, PTEN, NAMPT, SSR1, CDC50A, LTBP2, RAP1A, HSPA1A, H3-3B, NID2, COL4A2, MXI1, POMP, MAP1LC3B, SERBP1, SRP14, HAPLN1, ARPC5, P4HA1, BHLHE40,
RHOA, GGCT, WSB2, TPX2, RBM39, COL5A2, CAV1, EIF3L, CCN2, LOX, LIMA1, PDLIM1, SPOCK1, ATP5F1E, NBPF14, FTL, DSTN, FABP5, HSP90B1, SMS, SERPINH1, PEA15, FAP, ATP1A1, YWHAQ,
IL6ST, LTBP1, F2RL1, P4HB, COX5A, IL6, SDCBP, DDOST, OAT, HLA-B, CDKN1B, PGK1, GEM, KDELR3, PLOD2, COPZ1, COMMD8, DDX5, PTGS2, SERP1, HSPA5, KIF5B, THBS2, TBCA, SMAD7,
RPS27L, RLIM, UGDH, TNFRSF10B, INSIG1, C11orf58, GORASP2, RAP1B, EIF4A2, MYL12A, YME1L1, ARCN1, SUMO2, UGP2, INHBA, HSPD1, YWHAZ, RPN1, PSMB5, EIF1B, TCEAL9, NIPA2, DYNLL1, HAX1, FBLN5,
SRP9, ACTR2, MARCKS, TUBA1A, RCN2, BTG1, VCAN, HSP90AB1, CAPRIN1, LRP10, FLNA, CD81, TNFAIP8, MINDY3, CEMIP, KDELR2, UBE2V1, SH3BGRL, DPYSL2, SRGN, MMP1, SLC39A14, MFAP5, GFPT2, IFITM3,
SCP2, PFKFB3, FAM3C, SUMO4, KPNA2, SEC23A, CAPN2, TERF2IP, CXCL3, APEX1, PCNA, PGRMC1, DYNC1H1, CDK2AP1, ZFP36, MAT2B, RAI14, CS, RPL18, UBE2E1, HDAC2, PTGS1, SERINC1, BNIP3, PICALM,
HMGN1, NCOA4, HILPDA, ICAM1, CRIM1, FXYD5, ATP6V1F, NARS1, IER5, NOMO2, NDUFA1, DSE, CBX3, CD164, RGS4, BHLHE41, SLC38A2, TFRC, ACTN4, DLD, GTF2A2, FZD6, RPS7, ARHGDIB, CNBP,
RPS5, GABARAPL2, SLC2A3, SEC61G, SPCS1, UBC, TMED7, ATP6AP2, SERINC3, RPS27A, PRKAR1A, HMGA1, COPA, CAPZA1, SERTAD2, PMPCB, PSAP, MIR1244-3, AIDA, CKAP5, RPS20, AP2B1, ARMCX2, CEBPB, NACA4P,
PTGES3, IPO7, GGH, LAPTM4A, APLP2, APP, RNF11, JUN, ITGA5, YBX3, CEBPD, PDCD6IP, ARF4, PGAM1, CEP170, PPP1CC, LYPLA1, WWTR1, FTH1, PPP1R3C, RPLP1, ATP5PF, CHSY1, POLR2G, BLOC1S5,
HK1, PAPSS2, RPS23, KCMF1, HPRT1, TPBG, CCNI, UBE2NL, ENO1, PTP4A1, PCBP1, UBE2E3, XIST, COL6A2, SEC31A, RPL13AP6, UQCR11, RAD23B, AP2M1

Down-regulated or lower (131):
ACTB, ACTG1, ANXA2, ANXA6, CCL2, CCN1, CCT5, CDC42, CFL1, CHCHD2, CLIC1, COL1A2, CORO1C, COX7A2, DYNLT1, EEF1A1, EIF5A, FAU, FTH1P5, GAPDH, GPX4, H3P6, HINT1, HNRNPA1P10, HUWE1,
IARS1, LGALS1, LOC100507328, LRRC17, MT1E, MT1F, MT1G, MT1H, MT1HL1, MT1X, MT2A, MYL12B, NACA, NDUFC1, NME1-NME2, NUAK1, ODC1, OPHN1, PFN1, PKM, PPIA, PRDX1, PSMA1, PSMA6, PSMA7,
PSMB6, PSMB7, PSMD2, PSMD6, PSME2, PTMAP5, RACK1, REEP4, REXO2, RPL10A, RPL12, RPL13A, RPL17, RPL18AP3, RPL19, RPL23, RPL23A, RPL24, RPL27, RPL27A, RPL3, RPL30, RPL31, RPL32, RPL34,
RPL35, RPL36, RPL36A, RPL36AL, RPL37A, RPL38, RPL4, RPL41, RPL7A, RPL9, RPLP0, RPLP0P6, RPLP2, RPS11, RPS13, RPS14, RPS15, RPS15A, RPS16, RPS17, RPS18, RPS19, RPS2, RPS24, RPS28,
RPS29, RPS3A, RPS6, RPSA, RUVBL2, S100A10, S100A6, SF3B5, SGK1, SLIRP, SNRPD2, SPCS3, SRPRB, STXBP3, TARS1, TGFBI, TMSB10, TOMM7, TPT1, TRIAP1, TUBA1B, TUBA1C, U2AF1, UBA52, UBB,
UBL5, UQCRC1, VIM, VOPP1, YWHAE, ZMPSTE24

Study: GSE3356
